Organism: Homo sapiens
Source: Enrichr library L1000 Kinase and GPCR Perturbations
Set type: genes differentially expressed after knockdown, knockout, mutation or overexpression of the named gene
Resource: https://clue.io/

Up-regulated or higher (300):
TSSC4 NET1 AGPAT3 MATR3 VIPR2 HDAC11 PFKFB1 H4C6 PPCDC TIMM10 CAMK1G SPPL2B RAE1 CDX2 RUNDC3A TIMM9 GAD2 CTSL IL21R HDAC6 NAGLU RNF208 BAZ2B WHR1 LOC100130331
CPT2 TAAR3P TNK2 CLCN2 B3GAT3 RPS15 FEZ2 MT4 CLDN11 B3GNT1 ANKRD26 SIRT5 GCC1 RHBDD3 LOC145678 PCDHA2 SIKE1 OR7C2 AGRP AXIN1 TRPC7 SYN1 LLPH VPS50 ADAM30
ALOXE3 ATP6V0A1 TTC22 SLC1A4 CD44 THAP1 RBFA KDM4D OSTM1 CEP104 BTNL8 TOM1L2 NKX6-1 PNLIP MRPL18 SGCD PPP2R3C CD207 ZKSCAN3 NUDT18 ATF7 GNPDA1 ZNF668 FBXL15 AP4E1
TBPL1 NR1I3 OR1A1 FBXL8 STK38 C19orf73 MAP2K5 MPC2 BMAL1 B3GALT1 MTNR1B MAS1 DNAJC16 IKBKE MAPK11 NHERF4 GATD3 APOF NRL CNTN2 MRPS12 PSG2 SF3B5 PTPRJ ARK2N
ACTG1 UGT2B15 CFAP74 CAPN9 SPATA6L SLC8A2 NEUROD6 SNTA1 TAS2R8 TRIM14 MTG1 C2orf42 PEF1 OR1F2P TIGD6 OR5I1 MAP3K13 ELAC2 GRIN2C MOGAT2 SESN1 SEMA4G KRT75 LINC00474 LYRM2
KLF12 WNT16 PAFAH2 LPAR2 RIMS2 SYNGR4 TREH KREMEN2 TTK STAM2 PRKRIP1 CHRNB3 SMAD5-AS1 APBB2 KRT85 SLC14A2 ICOS PRDM11 TRD ZNF3 RAP1GAP ULK4 ABCC9 ADAMTS6 SCNN1D
IL17A LOC257152 LOC400084 WWOX SFT2D2 DDX42 ADAM20 SEC63 IL4 APPBP2 TRIP11 H3C6 FOXE3 TRIM66 HTR1B COLQ ACTMAP RELB PCDHB1 PPIA SPAG4 NEUROD4 STXBP2 PFKFB2 INPP4B
CERK ST7L KRT38 TLE1 KRT9 PSG1 AP5S1 TEX41 MVP SCRN3 SARS2 MBD5 F2RL3 DAPK2 TRMO SLC39A9 RAD50 GALE NCKIPSD TM2D1 TTPA CCNB2 NEU3 TAF6L MS4A5
CDC20 GLOD4 COPB2 STS FASTKD4 IARS2 HLA-DRA SIGLEC6 MCOLN3 PGLYRP4 SPAM1 GFM1 GML ZKSCAN5 P4HA2 CYP2B6 CST8 PIGV ZNF536 RECQL5 MMP27 EFCAB14 SYTL2 THAP11 PEX11A
MAP6D1 BBIP1 SKIC2 VENTXP1 PTPN6 RXRB BPY2 DLGAP2 COLEC10 IGLV6-57 CNNM2 SNAP25 PTPN21 TGIF2 REG1CP ABHD6 DRP2 CEP164 CCDC85C UBXN1 NHLH1 CORO7 GJC1 GSTT4 PNLIPRP1
SPR KLK15 SLC5A4 VPS45 CACFD1 CNTLN KLHL22 GPR85 STAP2 TACR2 DLGAP1 NPY6RP DNAJC11 PCSK7 SCAND1 ATXN3 CHMP4A PEX16 TMEM222 ADAM5 ZSCAN12 SEC23IP PDHX PRSS23 SERPINA3
NCBP3 BRSK2 CDK9 ADGRE5 KRT37 ZKSCAN4 DNM1 IQSEC3 ADTRP HEMK2 CETN1 EFR3B EDA2R BUD31 RPS6KB1 WDR5B PLA2G3 MC2R GPR52 TMEM50A DCAF4 CD28 TEX264 SCCPDH PRR14L

Down-regulated or lower (300):
AARS1, ABCF2, ACHE, ACVR1B, ALPI, ANKMY1, APC2, ARHGEF11, ARID3B, ARMC7, ARSD, ATP11A, AVPR2, BACH1, BAZ2A, BICRA, BOP1, C13ORF41, C14ORF56, CACNA1G, CACNG5, CADM4, CAPN11, CCDC40, CCKAR,
CD320, CDK5RAP1, CDKN2A-AS1, CDX4, CENPO, CEP250, CERNA1, CFAP410, CGGBP1, CHEK2, CHRNE, CNGB1, COL19A1, CPLANE2, CR1, CRYBA4, CRYGA, CTNNAL1, CYTH4, DDR1-DT, DDX10, DEDD, DHX34, DKC1, DLX6,
DMC1, DNAAF8, DRAP1, DRD3, DSPP, DSTNP2, DUS2, DYNLT3, EEF1A1, EFNA2, EIF3F, EIF4EBP1, ELAC1, ELL, EMILIN2, EML3, EPHA5, ERC1, EXOSC1, EXTL1, F2RL2, FAH, FAM120C, FAM182B, FGF8,
FNDC11, FOXC2, FOXO4, FOXP3, FRMD1, GABRA3, GABRA6, GALR1, GART, GATA2, GBX1, GCM1, GJA8, GNGT1, GPATCH4, GPR75, GRIA3, GRM7, GRTP1, GSTM4, GYPE, H3-4, HCFC1, HCN4, HGC6.3,
HNF1A, HNRNPA3P1, HOXB3, HOXD13, HS3ST1, HTR7, HUWE1, IFNA2, IFT54, IRS4, IST1, ITGA2B, JADE2, KCNA10, KCNAB3, KCNC2, KCNH4, KIF25, KIR2DS5, KLF17P1, KLRA1P, KLRC4, KRT3, LGALS8, LINC02249,
LOC100287483, LOC100294145, LOC100507630, LOC57399, LOC79999, LRP10, MAGIX, MAPK13, MAPK8IP3, MATN1, MBOAT7, MCM3, MCUR1, MECP2, MGAT5, MIF, MKRN7P, MLLT1, MMP25, MMP26, MPIG6B, MTMR10, MTNR1A, MVK, MYC,
MYCBP, MYL7, MYT1, NCAPH2, NCK2, NCLN, NCOR2, NCR1, NDUFAF5, NECTIN1, NEIL1, NEU2, NF2, NGB, NIPAL3, NOS1, NOX3, NPRL2, NPVF, NRDE2, NRF1, NTSR1, NUDT9, NUP188, NUP85,
OBSCN, OR10H1, OR1A2, OR2J2, OTOR, P2RX2, P2RX3, PARP1, PBOV1, PCYT1B, PDE4A, PDX1, PIK3R5, PLAAT2, PLLP, POLG, POU6F1, PRDM16, PRKAG2, PRKCE, PRPF31, PSMD4, PTPN1, PTPRS, PVT1,
PYCR1, QPCTL, RBM34, RBMY2FP, RERE, RFX1, RFX3, RFXAP, RGS12, RHEB, RNF216, RNLS, RORB, RPA1, RPL10, RPL13P5, RPL19, RPL23A, RPL3, RPL32, RPL39, RPL41, RPL5, RPLP0, RPS10,
RPS12, RPS13, RPS14, RPS18, RPS23, RPS24, RPS27, RPS28, RPS6KA1, RRP1B, RUVBL1, S100A4, S1PR2, SCN7A, SCN9A, SDHB, SF3B3, SH2B1, SH2D3A, SHH, SIGLEC8, SLC2A4, SLC35B1, SLC52A1, SLC9A3,
SMARCA4, SNTB2, SPACA1, SPAG8, SPDEF, SRP72, SSTR4, SSTR5, ST3GAL4, STIM1, STMN3, SYN3, TAF4, TAS2R14, TBC1D29P, TBX4, TEX12, TEX13A, TMED10, TNFRSF21, TNIP1, TOP3A, TRPC3, TUBB7P, TUBGCP4,
TULP3, UBE3C, UCP3, USP22, USP6NL, USP7, UTF1, VN1R1, WASHC4, WIPI2, XCR1, YY1AP1, YY2, ZBED4, ZBTB22, ZC3H7B, ZFYVE9, ZNF280B, ZNF318, ZNF335, ZNF384, ZNF440, ZNF550, ZSCAN2, ZXDB

Set: KCNG1 knockdown 96h HT29
